Organism: Homo sapiens
Source: Enrichr library LINCS L1000 Chem Pert
Set type: genes differentially expressed after treatment with a drug or compound
Resource: https://clue.io/

Up-regulated or higher (39):
ADCY2 ADH5 AMDHD2 ANP32A APOE ASB4 ASRGL1 BATF C5 CA14 CARMIL1 CCHCR1 CCL25 CDH3 CDHR1 CEP76 COL1A1 COL8A2 DCAF10 DSG2 ERLIN1 FAM149B1 FDFT1 FOXF1 GDI2
GYS1 HSD17B11 IFNA2 JUN MAIP1 MNAT1 NAXD NOS3 RAC2 RBM15B SNCA SORBS3 TCERG1 TRIM13

Down-regulated or lower (14):
SKIC2 PVR IPO7 GABPA PCLAF NPR2 SNHG20 AGRN COPZ1 DIRAS3 ARTN AADAC PVALB ARHGAP35

Gene set: CPC013 HT29 6H-BRD-K86761848-10.0
